Miconazole-920 mg/kg in Corn Oil-Rat-Liver-0.25d
Rattus norvegicus, Enrichr library DrugMatrix

Set type: genes differentially expressed in rat or human cells and tissues after a compound
Resource: https://ntp.niehs.nih.gov/drugmatrix/

Up-regulated or higher (280):
Abcb11, Abcc2, Acadl, Adora1, Adra1b, Adra2b, Adtrp, Ahcy, Akr1c14, Alas1, Anapc2, Apcs, Apoa1, Apoc1, Arg1, Arhgef7, Asic3, Tat, Atp5mc1, Atp5mf, Atp5pb, Atp5po, Atp6v1h, Azgp1, B3gnt7,
Babam2, Bag3, Banf1, Bet1, Bkgd, Bnip3l, Bola1, Bud31, C18h18orf32, C8b, C9h2orf69, Ca3, Capn15, Capn9, Ccdc47, Ccdc86, Ccng1, Ccr5, Cd302, Chst10, Cib2, Cks1b, Cmbl, Commd6, Copb2,
Cops2, Cox7b, Creb1, Ctsl, Cxcl1, Cyb5a, Cyp1a1, Cyp1a2, Cyp2c22, Cyp2c6, Cyp3a18, Cyp3a23-3a1, Cyp7a1, Dapk1, Ddx1, Ddx24, Dnajb9, Dnajc3, Uox, Dph3, Dusp2, Echs1, Eif2s1, Eif2s2, Eif4a1,
Enpp2, Ephx1, Esd, Faap24, Fam98a, Fh, Ftcd, Gadd45a, Gatad2b, Gch1, Gdf15, Ghdc, Glod5, Gnpnat1, Gpat4, Gpha2, Grm7, Gsta2, Hacl1, Hp, Hprt1, Hspa5, Hspa8, Hspb3, Hspe1,
Ibsp, Inmt, Insig2, Isca2, Itih3, Itpa, Jade1, Jagn1, Jtb, Katnbl1, Kcna2, Pnp, Kmt2b, Lactb2, Lage3, Lamtor1, Lars1, Leng9, Lmbrd1, Lrpprc, Manba, Manf, Map2k5, Mapk14, Marchf6,
Mat1a, Mat2b, Mcee, Mfsd2a, Mgat3, Mgst1, Mrpl17, Mrpl18, Mrps23, Mrps31, Mrps5, Msantd5, Msrb1, Myd88, Ndufa5, Ndufb11, Ndufb5, Ndufb7, Ndufb8, Nlgn2, Nme2, Nptxr, Nr0b2, Nradd, Nsa2,
Nupr1, Osbpl9, P2rx2, Pabir1, Pbld1, Pecr, Peli1, Perp, Pfdn1, Pgap6, Phpt1, Pigr, Pip5k1c, Pkd2, Plrg1, Polg2, Polr2i, Pon1, Ppcs, Ppm1f, Ppp4r3a, Prpsap2, Psma2, Psma4, Psma5,
Psma6, Psmb2, Psmb3, Psmb7, Psmc1, Psmc2, Psmc4, Psmd3, Psmd4, Psmd5, Psmd6, Psmd9, Psme1, Psme4, Ptpn7, Pxmp2, Rab5if, Rai14, Ran, Rarres2, Rbbp7, Rbm25l1, Rbm8a, RGD1561181, RGD1564906,
RGD1565889, Rnf139, Rpl10a, Rpl32, Rpl6, Rps10, Rps11, Rps15, Rps17, Rps19, Rps20, Rps3a, Rps6, Rraga, Rrp7a, Rsl1d1, Sars1, Scp2, Sdc2, Sdf2l1, Sds, Sec11a, Sec22b, Sec23b, Serp1,
Serpini2, Setd1a, Sh2b1, Shmt2, Slc14a2, Slc25a33, Slc7a12, Smad5, Smim14, Snrnp25, Snrpel1, Snx15, Sod1, Sparc, Spcs3, Spon2, Sqor, Srm, Sstr2, St3gal6, Stbd1, Sult1b1, SULT1C1, Sult1e1, Sult2a1,
Tacr1, Tcp1, Tfrc, Timm10, Timm13, Tln2, Tmed7, Tmed9, Tmem126a, Tmem14c, Tmem256, Tnfrsf11b, Tpsb2, Trnt1, Tsku, Txn1, Ube2b, Ube2g2, UGT1A6, Uqcrh, Urah, Uso1, Usp2, Vamp4, Vdr,
Vom2r40, Vps33b, Vps51, Wdr12, Yipf5

Down-regulated or lower (320):
Aadat Abcc6 Abhd14b Acaa1b Acadm Acadvl Acly Acox1 Acox2 Acp2 Acsl1 Acsl5 Acss2 Acta2 Adh1c Adh4 Adi1 Agpat2 Agt Akr1a1 Akr1d1 Alad Alb Aldh3a2 Aldh6a1
Amacr Amfr Anapc5 Ankrd13c Ankrd46 Apoa2 Apoa5 Apoe Arhgef19 Asgr1 Atp5f1a Atp5f1d Atp5mc3 Avpr1a Bmp1 Bri3 Bsg C10h5orf15 C13h1orf115 C1qa C1qb C1s C2 C3 C4bpa
C4bpb C9 Calm3 Carhsp1 Cavin3 Ccl6 Cd74 Cdc42 Cdc50a Cdh1 Cdo1 Cebpa Ces1e Cfi Chpt1 Cideb Cisd1 Cisd3 Clpx Clu Cnn3 Col18a1 Comt Cops9 Cp
Cpb2 Cpn1 Cpt1a Csad Ctdsp1 Cth Ctsc Ctsf Cxcl12 Cxxc5 Cycs Cyp2a2 Cyp2e1 Cyp2f4 Cyp51 Cyp8b1 Ddc Decr1 Depp1 Dhtkd1 Dio1 Dlc1 Dmgdh Dnaaf9 Dpys
Dstn Ebp Ece1 Echdc1 Eef1b2 Ehhadh Ei24 Eif5 Enpep Enpp3 Ephx2 Etfb F10 Fads1 Fads2 Fah Fasn Fcgrt Fetub Fgb Fkbp1a Fmo1 Fmo3 Fmo5 Furin
Fzd5 G0s2 G6pc1 Gamt Gbe1 Gc Gcgr Gck Gckr Gjb1 Gk Glul Gnmt Gphra Grhpr Gsap Gstm1 Gsta3 Gstt3 H1f0 Haao Hadh Hadhb Hand1 Hao2 Hhex
Hibadh Hmgcs1 Hnrnpm Hpn Hrg Hsd17b10 Hsd17b2 Hsd17b6 HSD3B Hsd3b7 Id2 Idi1 Ier2 Kank1 Kynu Lamp2 Lamtor2 Laptm4b Larp7 Lcat Ldha Ldhal1 Lhpp Lipc LOC120102456
LOC498277 LOC679725 Macrod1 Man1a1 Masp2 Mbl1 Mfn2 Mgat4b Mgmt Mpc1 Mpst Mrps35 Msmo1 Mtarc1 Mtarc2 Mvd Mvk Mxd4 Myadm Myh9 Ndufb10 Ndufs7 Ndufv2 Nfib Ninj1
Nipsnap1 Nipsnap3a Nit2 Nr1h4 Nrep Nsdhl Nt5e Nudt4 Nudt7 Oaf Osgin1 Otc P4hb Pacc1 Pah Pck1 Pdia3 Pdk2 Pemt Pex19 Pex5 Pgk1 Pgrmc1 Pgrmc2 Plbd2
Plg Plpp3 Pmpca Pmvk Pnrc1 Ppp2r1b Prdx1 Prdx4 Prelid1 Proc Prodh2 Prph Pyroxd2 Rab17 Rbis Rdh16 Retsat RGD1565157 Rnase4 Rnf128 Rnf130 Rnf19a Rpl12 Rpl39 Rpsa
RT1-Da S100a16 Sar1b Sc5d Scarb1 Sccpdh Sdcbp Sdhb Secisbp2l Selenop Sephs2 Septin9 Serpina11 Serpina3c Serpina3m Serpina3n Serpind1 Shfl Sigmar1 Slc16a1 Slc19a2 Slc22a18 Slc22a7 Slc25a10 Slc25a20
Slc25a30 Slc27a2 Slc2a2 Slc37a4 Slc38a3 Slc40a1 Slc6a13 Slco2b1 Smap2 Smpd1 Spp2 Stac3 Stard10 Stradb Suclg1 Sult1a1 Swi5 Tars1 Tgm2 Tm4sf4 Tmbim6 Tmem150a Tmem205 Tprg1l Tpt1
Tram1 Tsc22d1 Tspan12 Tspan31 Tst Tubb4b Txnip Ugdh Ugp2 Uqcrc2 Vegfa Vkorc1 Vtn Wbp1l Wbp2 Wfdc2 Xylb Ybx1 Zfp36l1
